# BRD-K54687541_3-isobutyl-6-{4-[3-(trifluoromethyl)phenyl]piperazin-1-yl}pyrimidine-2,4(1H,3H)-dione_VCAP_24.0_h_10.0_um

Organism: Homo sapiens
Source: Harmonizome dataset LINCS L1000 CMAP Signatures of Differentially Expressed Genes for Small Molecules
Set type: small molecule perturbation
Association: gene-small molecule associations by differential expression of gene following small molecule perturbation
Measurement: gene expression by L1000 assay

Increased expression (59):
- 1060P11.3
- ADI1 (acireductone dioxygenase 1)
- ATP1B1 (ATPase Na+/K+ transporting subunit beta 1)
- CCNA2 (cyclin A2)
- CCNB2 (cyclin B2)
- CCNC (cyclin C)
- CCNG2 (cyclin G2)
- CD24 (CD24 molecule)
- CDKN1A (cyclin dependent kinase inhibitor 1A)
- CDKN1B (cyclin dependent kinase inhibitor 1B)
- CDKN2C (cyclin dependent kinase inhibitor 2C)
- CLEC2B (C-type lectin domain family 2 member B)
- COL9A3 (collagen type IX alpha 3 chain)
- COMP (cartilage oligomeric matrix protein)
- CTDSP2 (CTD small phosphatase 2)
- CX3CL1 (C-X3-C motif chemokine ligand 1)
- DDIT4 (DNA damage inducible transcript 4)
- DYRK3 (dual specificity tyrosine phosphorylation regulated kinase 3)
- EFHD1 (EF-hand domain family member D1)
- ENPP2 (ectonucleotide pyrophosphatase/phosphodiesterase 2)
- ETS2 (ETS proto-oncogene 2, transcription factor)
- FABP4 (fatty acid binding protein 4)
- FERMT2 (FERM domain containing kindlin 2)
- FGFR1 (fibroblast growth factor receptor 1)
- FHL1 (four and a half LIM domains 1)
- GLA (galactosidase alpha)
- GLRX (glutaredoxin)
- HSPA13 (heat shock protein family A (Hsp70) member 13)
- ID1 (inhibitor of DNA binding 1)
- ID3 (inhibitor of DNA binding 3)
- IGF2BP3 (insulin like growth factor 2 mRNA binding protein 3)
- KRT14 (keratin 14)
- LAPTM4A (lysosomal protein transmembrane 4 alpha)
- LBR (lamin B receptor)
- LCP1 (lymphocyte cytosolic protein 1)
- MARCKS (myristoylated alanine rich protein kinase C substrate)
- MFAP5 (microfibril associated protein 5)
- NTAN1 (N-terminal asparagine amidase)
- PARP2 (poly(ADP-ribose) polymerase 2)
- PFN2 (profilin 2)
- PLPP3 (phospholipid phosphatase 3)
- PROM1 (prominin 1)
- RAB1A (RAB1A, member RAS oncogene family)
- RAC1 (Rac family small GTPase 1)
- RBP4 (retinol binding protein 4)
- RGS2 (regulator of G protein signaling 2)
- RTN4 (reticulon 4)
- RYBP (RING1 and YY1 binding protein)
- SC5D (sterol-C5-desaturase)
- SDC2 (syndecan 2)
- SDCBP (syndecan binding protein)
- SELENOP (selenoprotein P)
- SERTAD2 (SERTA domain containing 2)
- SLC31A2 (solute carrier family 31 member 2)
- SOX9 (SRY-box transcription factor 9)
- STMN1 (stathmin 1)
- TIMP3 (TIMP metallopeptidase inhibitor 3)
- TUBB2A (tubulin beta 2A class IIa)
- UBE2C (ubiquitin conjugating enzyme E2 C)

Decreased expression (54):
APRT, C1R, C1S, C2CD5, CALB1, CCDC85B, CD320, CEMIP, CHI3L1, CHMP4A, CLDN10, DNPH1, EMG1, EPRS1, ETFB, FAR2, FOLR1, FXYD3, IMPDH2, IRS2, ITGAE, KRT13, LAMA3, LCN2, LXN,
MAP2K5, MAP3K5, ME1, MRM3, MRPS2, MTA1, MTHFD1, MYC, NHP2, NIPSNAP1, NOP16, NTS, PFKM, PIEZO1, POLR2I, PUS7, RNASE6, RPL22, SERPINB1, SLC25A11, SLC7A1, SMARCA4, SNRPD2, SPON1, ST7,
TNIK, TPI1, TRIP6, YBX3
